Organism: Homo sapiens
Source: CM4AI KOLF21J CRISPRi Gene Perturbation Atlas, Harmonizome

Up-regulated genes (291):
ABCA12, ABCB6, ACSF3, ACSM4, ADAM18, ADH1B, AGR2, AKR1B15, ALK, ANKRD30A, ANKRD53, ANXA8, AOC1, AOC3, APOA5, AQP9, ARHGEF38, ASAH2, ASPA, ATP10B, BCLAF1, BMP3, BTC, C19orf85, C1QTNF9B,
C22orf42, C2CD4B, C5orf46, C8orf48, C9, CALML6, CCNO, CD200R1, CD27, CD3G, CD48, CD5, CD8B, CD96, CDC42, CELA3B, CENPP, CEP85L, CFAP141, CFAP47, CFAP97D2, CHAD, CHIT1, CHL1, CHRND,
CHST5, CLEC19A, CLEC1A, CLEC20A, CLEC2A, CLEC3A, CLEC7A, CLSPN, CNOT1, CNPY3, CNTNAP4, CPA2, CRH, CRYBA1, CSNK2A2IP, CSPG4, CTAGE9, CXCR4, CXorf58, CYP3A43, CYP4B1, DDX4, DDX49, DEFB4A, DUT,
EFHC2, EIF5A2, ELANE, ENKUR, ENTPD8, EPHA5, EPN1, ERBIN, ERVV-2, ERVW-1, F2, FAM167A, FGF16, FGF6, FGL2, FNDC8, FOLH1, FPR1, GADL1, GALNT5, GARIN6, GATA4, GBP3, GC, GH2,
GMFB, GOLGA6B, GPR137, GPRASP2, GPS1, GRIN3A, GSDMA, GYPB, GYS2, H1-8, H2BC1, H2BW2, H4C14, HCST, HLA-DMB, HLA-DQA1, HLF, HNF1A, HOOK1, HOXD3, HSPA1A, HSPB7, IGFBP7, IL18R1, INCA1,
INSM1, KCNA7, KCNMB1, KCNMB4, KDM2B, KLHL31, KLHL6, LAMB3, LCNL1, LILRA5, LIX1, LMNTD1, LMOD2, LRFN2, LRG1, LRRC36, LY6G5C, LY75, LYNX1, LYZ, MACF1, MAGEB1, MAGED4, MAGIX, MAL,
MAP3K7CL, MBOAT4, MMP3, MMRN2, MS4A13, MTG1, MYMK, NAMPT, NIPSNAP3B, NLGN1, NLRP1, NLRP9, NOD2, NOX1, NPFFR2, NPIPA8, NPIPB2, NR4A2, NRG4, NSG2, NUMA1, NYAP2, OAS2, OBSL1, ODAPH,
OR2AT4, OR2D3, OSTN, OXT, P2RY13, PAPLN, PCDHB1, PCDHGB1, PDE1B, PECAM1, PFN1, PGA5, PHF14, PIWIL1, PLD5, PLEK, PLPP4, PLVAP, PNOC, POF1B, POPDC2, PPP1R1C, PRSS21, PSMD1, PTGIR,
RAB7B, RAD51C, RANBP17, RAPGEF6, RBFOX1, RBL1, RGL2, RIMBP2, RNF19A, RNF39, RS1, RUBCN, SAMD15, SCARA3, SEC14L4, SERPINA5, SERPINB3, SERTM2, SIGLEC5, SKOR2, SLC13A2, SLC23A3, SLC25A42, SLC30A4, SLC38A8,
SLC50A1, SLX1A, SMARCA1, SMIM45, SPATA31G1, SPMIP3, SPRR1B, SRL, SRPK2, SSX1, TAB1, TBC1D28, TBC1D32, TBCEL, TERB1, TEX48, TFEC, TGM4, THBD, TLE3, TLE6, TLR8, TM9SF2, TMCO2, TMEM106C,
TMEM179, TMEM238L, TMEM265, TMEM31, TMEM37, TMEM40, TMEM45B, TMEM65, TMPRSS12, TMPRSS6, TNFRSF13B, TNIP3, TP63, TPPP, TTC39C, TUBA3E, TXLNB, TXNDC2, UBB, UBC, UBXN10, UCP3, URAD, UROC1, WDR74,
WDR87, WNK4, WT1, XCL1, XRCC5, ZACN, ZBTB16, ZC2HC1B, ZDHHC11B, ZDHHC2, ZIM2, ZNF287, ZNF706, ZNF708, ZNF829, ZP2

Silenced gene: USP14
